Suxibuzone
Homo sapiens, Enrichr library LINCS L1000 Chem Pert Consensus Sigs

Set type: genes differentially expressed after treatment with a drug or compound
Resource: https://maayanlab.cloud/sigcom-lincs/#/Download

Up-regulated or higher (247):
A2M, ACTA2, ADD3, ADGRF5, ADIRF, AGT, AKAP12, AKR1A1, AKR1C1, AKR1C2, AKR1C3, ALB, ALCAM, ALDH1A1, ALDOB, ANKRD49, ANOS1, APOH, AQP1, AQP3, AREG, ARMCX1, ARMCX2, ARMCX6, ASPN,
ATP10D, ATP6V1C1, BASP1, BEX3, BEX4, BGN, BHLHE41, C3, C4BPA, C5, CADPS2, CASP1, CASP10, CAV1, CAVIN3, CCL20, CCNB2, CEBPA, CEMIP, CFB, CFH, CFI, CHN1, CHST12, CLEC3B,
CLIC4, COL21A1, CP, CSTA, CTSK, CXADR, CXCL14, CXCL6, CYBA, CYC1, DAB2, DCN, DCXR, DENND1A, DEPP1, DFFA, DGKZ, DKK1, DLGAP5, EED, EIF3I, EIF5A, ELL2, ELN, ELOVL5,
ENOPH1, ENPP2, ERG, ERGIC3, ETNPPL, ETS2, FABP1, FADS1, FAM117A, FAM13A, FAR2, FBP1, FBXO21, FEZ1, FIS1, FOXC1, FTO, GAREM1, GAS6, GCDH, GDF15, GGH, GJA1, GLCE, GPR87,
GPSM2, GREM1, GTPBP8, GUCY1A1, HDAC9, HSPA8, ICAM1, ICAM2, IFI16, IFNGR1, IL13RA2, IRS2, ISYNA1, ITGBL1, JCHAIN, KCNJ16, KLHDC2, KRT18, LACTB2, LIMCH1, LPAR1, LTBP2, LTBP3, LUM, MAGEA3,
MAGEA6, MAP7, MARCKS, MAT2A, MCM5, MCOLN1, MFAP2, MFN1, MINPP1, MLF1, MMP10, MMP3, MMP7, MSMB, MSRB1, MYH11, MYLIP, MYO1D, NAT1, NDNF, NEDD9, NFE2, NNMT, NPY1R, NR2F2,
NTRK2, NUSAP1, ODC1, OLFM1, OLFM4, P2RX1, PCBP2, PCK1, PDE4B, PFDN5, PIP, PIPOX, PLA2G2A, PLEKHA5, PLPP3, PLSCR1, PLSCR4, POLE3, POLR1D, PON3, PPP1R3C, PPP6C, PRIM1, PRKAG2, PRPF4,
PTGDS, PTGIS, PTPN3, RAB32, RAC2, RAD51, RAPGEF2, RASA1, RCAN2, RGCC, RGS5, RNASE6, RNH1, RPA3, SASH1, SC5D, SCAND1, SCG3, SCGB1A1, SCRG1, SDC4, SEC14L1, SEMA5A, SERPIND1, SERPINF1,
SFTPC, SFTPD, SGK1, SH3BP4, SKP2, SLC15A2, SLC31A1, SLC38A2, SNX7, SPARC, SRGN, SSPN, ST6GAL1, STEAP1, SULF1, SURF1, TAF7, TCEAL9, TGM2, THBS2, TIMP3, TJP2, TLR4, TMEM45A, TMEM47,
TNFSF10, TP63, TPST1, TRAM1, TRIM29, TSC22D2, TUBB, TXNDC9, UBAC1, UNC50, UROD, USP15, VPS28, VPS51, VPS72, WDR13, WDR45, YPEL5, ZC3H13, ZFP36L2, ZIC1, ZNF652

Down-regulated or lower (246):
ABCC3, ABLIM1, ACTN1, ADIPOQ, AHNAK, AK4, ALDH1A3, AOC1, ARHGAP25, ARHGEF6, ARL4C, ARL6IP1, ARPP19, ASPH, ATF3, ATP2A1, ATP9B, BCAR3, BID, BNC2, BPHL, BRD4, C2CD5, C7, CA12,
CA3, CAP2, CCKBR, CCL2, CCL5, CCL8, CCR7, CD247, CD3D, CD3G, CD81, CDC25B, CHD8, CKM, CLEC5A, CNOT4, COCH, COL5A2, COLEC12, CTSH, CYTL1, DCBLD2, DDIT4, DEGS1, DHRS2,
DIP2C, DIRAS3, DLK1, DMD, DNAJA3, DSP, EEIG1, EML3, ENO2, ENO3, EPB41L3, EPHX1, EPHX2, ESF1, ETV5, EXPH5, F2RL1, F3, FGF9, FHL2, FLNA, FOXO1, FTH1, GABBR1, GABRP,
GAS7, GATA6, GDI2, GKN1, GLI2, GPI, GPM6B, GPR171, GPR88, HDAC4, HDDC2, HIBCH, HK2, HLA-DQA1, HOXB6, HPGD, HS2ST1, HS3ST3A1, HSD3B2, HSP90B1, HSPB6, HSPD1, IARS2, IGFBP5, IKZF1,
IL1RN, IL7R, INHBB, ITK, JUP, KCTD14, KIF5B, KLF6, KLHL41, KLK12, KRT81, LAMB1, LCP1, LEF1, LGALS2, LGALS3, LGALS8, LIF, LOXL2, LPL, LRIG1, LRRN3, MALT1, MAP9, MARCKSL1,
MATN2, MAVS, MB, MCL1, MEIS2, MGLL, MLPH, MMP9, MRC2, MT1E, MT1F, MT1G, MT1H, MT1HL1, MT1X, MT2A, MUC5B, MYL1, MYO5C, MYRF, NAA15, NCAM1, NDRG1, NFAT5, NFATC3,
NID2, NQO1, NVL, OSGEP, PACSIN2, PADI2, PARP2, PDE3B, PDGFC, PDLIM5, PDZD2, PEG10, PEG3, PFKFB3, PFKP, PHLDA1, PHYH, PIN1, PITX1, PLA2G10, PLA2G7, PLAUR, PLCE1, PMM1, PNMA2,
PRAME, PRKX, PROM1, PRPH, PRPS2, PTCH1, PTGER3, RAB25, RAB27A, RASAL1, RASGRP1, RASSF2, RBP1, RCBTB2, RESF1, RGS13, RGS17, RPS4Y1, S100A10, S100A14, S100B, SCG2, SCG5, SDC2, SEMA3B,
SEMA6A, SERPINB2, SFRP1, SGCB, SHB, SIRT3, SLC26A2, SLC39A14, SLC7A1, SOBP, SOX9, SPOCK2, SPRY2, SRPX, SST, ST3GAL5, STAR, TBCB, TBL1X, TCL1A, TFF2, TGFA, TGM1, TGM3, TMC5,
TNFRSF21, TNFSF4, TNIP1, TNNC1, TNNC2, TNNI2, TRAPPC6A, TRH, TSPAN15, TSPAN4, UBE2J1, UBQLN2, UGT2B17, VEGFA, VLDLR, WIPF1, WSB1, WT1, ZBTB10, ZFHX4, ZFP36L1
